# Cdk6 Direct Target Nup98-Fusion-Protein-Driven GSE134784 4

Organism: Mus musculus
Source: Enrichr library RNAseq Automatic GEO Signatures Mouse
Set type: genes differentially expressed between conditions of a GEO RNA-seq study

Up-regulated or higher (250):
2200002J24Rik 2610318N02Rik 9430069I07Rik A530084C06RIK Acy1 Adam3 Adarb2 Adgre1 Ahcy Aimp2 Ak8 Aldh1l1 Aldoc Alg8 Anks1 Antxr1 Apex1 Aplnr Atf6b Atic Atxn1 B3galt5 Bace1 Bad Bahcc1
Bak1 Bbx Bckdha Bltp3a Bphl Bscl2 Bsn C1qbp Calr Cav2 Cdc42ep4 Cdk4 Cdkn2a Cdkn2c Cenpv Cln6 Colgalt1 Cped1 Crtap Csrp1 Cst7 Ctc1 Ctnnd1 Ctps1 Ctsa
Ctsz Cuta Cyp4f16 D630023F18Rik Ddost Ddx56 Dpy19l3 Dtx4 Ece1 Eef2k Emc1 Emilin1 Ergic1 Eri3 Espnl Etv5 F7 Fasn Fkbp1a Flnb Foxf1 Frmd4b G6pc3 Gabarapl1 Gba1
Glb1 Gm12070 Gm14760 Gm15931 Gm16181 Gm19680 Gm2174 Gm28308 Gm28539 Gm28845 Gm2a Gm5620 Gm8741 Gmppa Gna12 Gng7 Gpx3 Gstm2 Gstm4 Gtf2i Gusb Heatr5a Hmga1 Hoxa10 Hoxa6
Hoxa7 Hps1 Hs1bp3 Hsp90ab1 Hyou1 Iars1 Idh2 Ift27 Igf2bp3 Il1r1 Il1rl2 Il3ra Impdh2 Ints9 Ipo4 Isyna1 Itga5 Itga6 Jpt2 Jup Kcnab2 Krt80 L3mbtl3 Lgals1 Lhpp
Lrrc59 Lsm2 Man2b2 Mcm5 Mcm6 Mgl2 Mif Mlec Mmp19 Mn1 Mogs Mrpl12 Mrps2 Msl3l2 Mt1 Mthfd1l Mydgf Myo16 Myo7a Mzf1 Naa40 Ncln Nebl Nhp2 Nkx2-3
Nlrp1a Nme6 Myc Nomo1 Nop16 Nrg2 Nrg4 Nt5dc2 Nucb1 Nudt3 Nup62 Nup98 Nutf2-ps1 Oaf Patz1 Pax8 Pbx3 Pcyox1l Pdxk Pgap2 Phf19 Pigt Pla2g15 Plppr3 Plscr3
Plxnb3 Poc1a Ppm1f Prkaca Prkar1b Prmt5 Prpf19 Prrc1 Psmd3 Ptbp1 Ptpn7 Pvrig Pyroxd2 Rab7b Rasgrf2 Rcc2 Rfc5 Rhoj Rpl15-ps6 Rpn2 Rrp1b Ruvbl2 Saa3 Scd2 Selenbp1
Sh2b2 Sh2d1b1 Sh3bp1 Shmt2 Slc13a3 Slc18a1 Slc25a1 Slc35b4 Slc35c1 Slc35h1 Slc36a1 Slc4a5 Slc4a8 Slc75a1 Snd1 Snrpa Sord Spaca9 Srf Srm Ssbp2 Ssr2 Stom Swi5 Syngap1
Synj2 Tbc1d13 Tbc1d9b Tbrg4 Tgm1 Thop1 Tln2 Tm9sf4 Tmbim1 Tmem119 Tmem229b Top3b Tpp1 Tuba1b Ubash3a Ube2m Uck2 Uhrf1 Urb2 Usp5 Vac14 Wdr18 Xpo5 Xxylt1 Yeats2

Down-regulated or lower (250):
Slain1, Spib, Fer, Tjp1, Sh3bp5, Klrb1a, Frmd6, Rps13-ps2, Pparg, Klra4, Apol7e, Trim12a, Plod2, Fyn, Pkp4, Zmynd11, Pde3b, Septin1, Lef1, Clnk, Pros1, Gm2163, Il12rb2, Dipk1a, Ranbp17,
Atp1b2, Lrrk2, Ddhd1, Grb10, Ube2h, Cd24a, Trbc1, Trbc2, Spint2, Cd226, Cyp4v3, Mcoln3, Slc43a3, Gadd45a, Ear1, Tcp11l2, Gm16042, Ankrd12, Zeb1, Lysmd2, Pcmtd1, Klra8, Golm2, Slc25a53, Stox2,
Map7d3, Trgc1, Tgfbr3, Dip2c, Nudt12, Igkv8-34, Igf2r, Itpr2, Tshz1, Klra3, Trim2, Arhgap21, Pcbp3, Klf9, Nfat5, Naaa, Ehd2, Retreg1, Klrd1, Sgk1, Ptprc, Arl5c, Ctla2a, Cd72, Pnisr,
Scin, Ace, Trac, Eomes, Btg1, Marchf7, Rnf128, Arrdc3, Ear2, Rem1, Tle1, Dapl1, Alpl, Rnase6, Bod1l, Vpreb3, Mindy2, Zdhhc15, Lcn4, Nipal1, Usp32, Dcaf6, Pla2g12a, Fn1, Gm42669,
Map4k3, C1galt1, Cytip, Hba-a1, Rpgrip1, Tpsb2, Ccr5, Nabp1, Samd3, Hmgn3, Dst, Pcdh7, Ublcp1, Vcam1, Foxp3, Zfp36l1, Cep135, Igkv5-39, Ust, Adgrl2, Klrg1, Mcl1, Syne2, Igll1, Cirsr,
Hbb-bs, Fam20a, F2r, Scmh1, Gm45038, Heca, Erc1, Nanos1, Tmtc2, Fam110c, Sgms1, Plscr4, Pdlim1, Lipg, Prss34, Prkca, Cplx2, Klra7, Stap1, Gm42927, Crip1, Akap12, Igkv8-18, Ttc39b, Adam19,
Gnb4, Chit1, Sorcs2, Rnf144a, Treml4, Luzp1, Gzma, Sytl2, Themis, Alcam, Tmem140, Tcf7, Rbpms, Cd36, Lrrn3, Gdf3, Eya2, Rbm12b1, Ell2, Adamts14, Tmem255a, H2-Q10, Mcpt4, Rragd, Mdfic,
Marchf1, Prkcq, Chchd10, Ccl5, Socs2, Klra9, Camk2n1, Sestd1, Pafah1b3, Mcpt8, Stk17b, Rpl17-ps9, Klhl14, Lrrc1, Ighe, Ighv10-3, Nxpe4, Cd7, St3gal5, Acvr2a, Trp53inp1, Ncr1, Gm45062, Cma1, Arhgap5,
Gpcpd1, Klf8, Cecr2, St3gal6, Klre1, Ighv14-4, Klhl4, Gpr171, Dock7, Cyp7b1, Tut4, Gpr137b, Igkc, Kdm7a, Samd9l, Fhl2, Ppm1e, Arid4b, Ear6, Cd96, Rrm2b, Ighv1-62-2, Ptger4, Entpd5, Gm29216,
Sirpb1a, Gm10521, Rnase2a, Slc30a4, Hs3st1, 1700025G04Rik, Add3, Arhgap29, Ebf1, Smad1, Rasgef1a, Tada2b, Klrc2, Mrgprb1, Bcl6, Cd8b1, Gm43960, Tmem26, Ldhd, Ca1, Adgre4, Gprin3, Usp53, Ythdc1, Hba-a2

Study: GSE134784
